Set: MAPK14 ERG011 VCAP 6H:BRD-K05464208-001-03-2:2
Species: Homo sapiens
Database: KEA3, L1000FWD kinase drug targets library
Content: genes that change under drugs that target the kinase (L1000)

Genes (468):
ABCA1, ABCA3, ABCC4, ABHD2, ABHD3, ACACA, ACD, ACE2, ACKR3, ACTA2, ACTN4, ADAT1, ADCY1, ADD3, AEBP1, AGT, AKAP8, AKR1B10, AKR1C1, ALB, ALDH1A3, ALDH2, ALOX5, ALOX5AP, ANKRD11,
ANPEP, AP1S1, APOBEC3G, APOH, ARHGAP6, ARL1, ARL4C, ARPP19, ASNS, ATP2B4, ATP6V0E1, AXIN1, BACE2, BANK1, BCL6, BGN, BIRC2, BMP2, BST2, C1QB, C1R, C1S, CA12, CA2, CALR,
CARS1, CAV2, CCL5, CCN2, CCNA1, CCNB1, CCND2, CD14, CD163, CD24, CD36, CD38, CD3D, CD3E, CD48, CD7, CDC25B, CDC42, CDC42BPA, CDC42EP3, CDC5L, CDK7, CEACAM1, CERK, CFD,
CHAC1, CHMP6, CHRM3, CHST1, CHST15, CLC, CLCA1, CLIC1, CLIC3, CLMN, CLTB, CMAHP, CNTRL, COBLL1, COCH, COL1A1, COL21A1, COL3A1, COL4A5, COPG1, COPS7A, CP, CPA3, CPE, CREB1,
CRIP2, CRISPLD2, CRYAB, CSF2RB, CSTA, CTSB, CTSE, CUL4B, CX3CR1, CXCL12, CXCL6, CXCL8, CYCS, CYP1B1, DAPK1, DCT, DDHD2, DENND5A, DLG5, DNAH3, DPT, DRAM1, DST, DUOX2, EBI3,
EDNRA, EEF1A2, EFNB2, EFR3A, EIF2S3, EIF5A, EMCN, ENO1, ENPP2, EPHX1, EPRS1, ESRP2, EVL, EYA1, EYA2, F11R, FABP4, FCGBP, FHL1, FHL2, FKBP1A, FLNA, FLNC, FLRT3, FOLH1,
FOLR1, FOSB, FOXF1, FOXO1, FSTL1, FUT1, FXYD2, GADD45B, GATA3, GATA6, GCG, GFPT1, GIMAP5, GKN1, GLUL, GMPR, GNAS, GNL3L, GNLY, GOLGA8A, GPI, GPM6B, GPRC5B, GPX7, GYG1,
H1-2, H2AZ1, H2BC12, H2BC12L, H4C3, HCAR3, HDC, HES1, HEY1, HLA-DMB, HLA-DPA1, HLA-DQA1, HLA-DQB1, HLA-F, HOPX, HSPB8, IARS1, ICAM1, ID1, IDO1, IFI16, IFI44, IFI44L, IGFBP4, IGFBP6,
IGFBP7, IGL, IGLJ3, IKZF1, IL1B, IL1R2, IL1RN, IL7R, IRAG2, IRF2, ISG15, ITGA4, ITGBL1, IVNS1ABP, JAG1, JUP, KCNH2, KCTD15, KHDC4, KHDRBS3, KIAA0232, KIF5C, KIT, KLK10, KMO,
KRT10, KRT13, KRT19, KYNU, LAMP3, LBH, LCN2, LDB2, LDLRAP1, LDOC1, LEFTY1, LGALS1, LGALS3, LIMCH1, LITAF, LMO3, LMO4, LPCAT3, LRRC15, LRRC17, LRRFIP1, LTF, LUC7L3, MACF1, MAF,
MAFB, MAP3K4, MAP7, MARCKS, MATN2, ME1, MECOM, MLANA, MLF2, MLPH, MMP1, MMP7, MNAT1, MNDA, MOAP1, MPC2, MS4A1, MSMB, MUC16, MXI1, MXRA5, MYBPC1, MYH2, MYO10, MYO5C,
MYO6, MYOT, NCK2, NEAT1, NEFL, NFIB, NFIL3, NKG7, NMU, NOL3, NOTCH3, NPRL2, NPTX2, NR2F6, NRCAM, NRN1, NUPR1, NUTF2, OPHN1, OXA1L, P2RX5, PCDH9, PDE4DIP, PDIA6, PDZK1IP1,
PECAM1, PEG10, PGAM1, PI3, PLA2G2A, PLAAT3, PLCB3, PLEKHB1, PLPP1, PLPP2, PLTP, PLXNC1, PLXND1, POSTN, PPP1R16B, PPP3R1, PRKAR2B, PRPS2, PRSS8, PSMD2, PSPH, PTPRC, PTPRE, PTS, PXDN,
QKI, RAB13, RAB25, RAB2A, RAMP1, RARRES1, RASGRP1, RBBP4, RCAN1, REG1A, REG1B, REG3A, RFC2, RFTN1, RGS1, RHOB, RHOBTB3, RHOD, RNASE1, RNF128, RNH1, RPA3, RPL31, RPL37A, RPL38,
RPS11, RPS6KA5, RRP12, RRS1, RTN3, S100A14, S100A8, SCARB2, SCG2, SCG5, SCGB1A1, SCNN1A, SDC1, SEMA3C, SEPTIN6, SERPINB5, SFRP1, SIX1, SLC12A8, SLC16A3, SLC1A1, SLC1A3, SLC2A10, SLC2A5, SLC38A6,
SLC39A8, SLC47A1, SLC6A15, SLC6A8, SLC75A1, SLC7A1, SLC7A11, SLC7A5, SLC7A8, SLN, SLPI, SMC3, SMOX, SMYD2, SMYD3, SNAPC1, SNRPB, SNRPE, SORBS1, SPARC, SPATA2L, SPINK1, SPINK4, SPRY1, SRGN,
ST6GAL1, STC1, STEAP1, STK38L, STX1A, SULT1C2, SWAP70, SYNM, TACC1, TAF15, TAGLN, TBC1D9, TBC1D9B, TCEAL9, TCN1, TECR, TENT5A, TF, TFAP2B, TFF2, TFF3, TGM1, THBS1, TIMM22, TIMP3,
TIMP4, TLR4, TM4SF1, TMC5, TMEM100, TMPRSS11E, TNC, TNFRSF21, TNFSF10, TNNC1, TNNT1, TNS1, TP53BP2, TPM2, TRAF3IP2, TRBC1, TRIB2, TRIM16, TRIM2, TRIM37, TRPV2, TSPAN8, TXN, UBE2S, UBR7,
UCHL1, UGCG, UGT2A3, UGT2B15, UGT2B17, VCAM1, VEGFA, VGLL1, VIM, VNN1, VSIG4, VWA5A, YTHDF1, YWHAE, ZBTB38, ZIC1, ZMIZ1, ZNF586
